Gene list: BTN2A1
Species: Homo sapiens
Database: Harmonizome dataset LINCS L1000 CMAP CRISPR Knockout Consensus Signatures
Description: butyrophilin, subfamily 2, member A1. This gene encodes a member of the immunoglobulin superfamily. The gene is located in a cluster of butyrophilin-like genes in the juxta-telomeric region of the major histocompatibility complex on chromosome 6. A pseudogene of this gene has been identified in this cluster. The encoded protein is an integral plasma membrane protein involved in lipid, fatty-acid, and sterol metabolism. Alterations in this gene may be associated with several disease states including metabolic syndrome. Multiple alternatively spliced transcript variants encoding different isoforms have been found for this gene. [provided by RefSeq, Jul 2013] (NCBI Entrez Gene Database, 11120)
Link: https://ncbi.nlm.nih.gov/gene/11120
Set type: gene perturbation
Association: gene-gene associations by differential expression of gene A following perturbation of gene B
Measurement: gene expression by L1000 assay

Increased expression (250):
XPO7 HOPX GJA1 CSTA NEBL SSBP2 SPARC ID4 FABP7 HBB MME JCHAIN CXCL12 NRN1 PDE4B S100A8 ALCAM FGFR3 MMP12 AQP3 RMND1 ADIRF SLC25A37 MSMO1 ID1
ZNF652 KRT15 PLPP3 GYPC SLC39A8 COPS7A HK1 BHLHE41 HPGD SERPINB5 FXYD3 LAMP3 TMEM45A TRIM29 EIF3I SRGN FGF13 FRZB KRT13 S100A7 ENO2 CYB5A CEP15 RBBP4 S100A9
LY6D DRC9 KCNN4 TYRP1 LRP4 ID3 CEACAM5 FABP5 ANXA1 AHSP TBL1XR1 NTS CETN2 MED6 LMO3 PLK1 NME4 RLIG1 GUSBP3 EIF5A ADAT1 MOXD1 MMP7 PLGRKT PTPRZ1
KRT6A RAPGEF5 CHN1 KRT5 ACTB LMCD1 CPA3 PI3 CLDND1 LDB2 MSN GREM1 RGCC CHI3L2 STOM WDTC1 TCF7 ALDH5A1 FKBP1B RPS6KA2 BCL11A ATP5PD NPIPB3 DSG3 PHLDA1
BIRC3 GPM6B TMEM158 GLTP LZTFL1 SLC4A1 LPXN RCAN1 COX7B ADRA2A GTF2H5 MT1G COMT NDUFA7 NDRG2 CEACAM6 ITGB3BP MAB21L2 POPDC3 TFPI CTSS FCGR3B KRT6B TENT5C STEAP1
SERPINB9 SPRR1B AKT3 COG7 ACP5 DCUN1D1 ACAT2 KLRB1 CCNF UQCRC2 UBXN7 RSL24D1 RIOK3 MAGEA3 RBM3 SLC16A1 GSTP1 HBD CRYBG1 SNRPD2 LY75 DMAC2L CBR3 TRMT2B LRRC37A3
SORD HPF1 CASP2 CYP4B1 ENPP2 EIF2S3 AQP1 ALAS2 ZNF185 GRB7 PLPBP ATP5MC2 ALOX5 SLC12A2 EIF4EBP1 FSCN1 EPB42 GGH SLC35A5 CD200 RNFT2 BCL2A1 PRPS2 PRKCQ TP63
DPH5 ENTPD1 CLDN8 MAOA DCTN4 MRPL39 DNAJA3 TAF12 DNAJC12 SSX2IP PON2 ANKRD46 PHC3 MT1F TSPAN31 LGALS13 H1-10 ACTA2 NUBPL DUT RSL1D1 CD48 DNASE1L3 SKIC8 SELL
NUP37 UBE2J1 RNASE6 PRIM1 SMAGP ANXA2P2 RXYLT1 DMTN SH2B2 TAF9B SLC15A2 ANO10 KYAT3 GATM SDC1 SLC22A4 ERGIC3 HLA-DOB FABP4 TPGS2 HCRT DAXX CA2 LAGE3 PHC1
CD3E CTSE CLIC2 CAPNS1 APOO AQP4 MZB1 NPL GSTO1 SPINK5 HSD17B7 PDE2A IL2RG EGLN3 LSM2 WDR76 ATRAID APOLD1 MS4A1 EMP1 SYT1 ADH1B ABHD5 PLPPR4 NMB

Decreased expression (250):
TIMM22 AGT PLK2 PEG10 F2RL1 SLC38A1 NBPF10 CASP7 ANXA3 SCGB2A1 MBL2 G0S2 USP47 LGALS3BP ANKRD11 PLAAT4 BST2 RTN2 BRD4 PXDN CKM IGF2BP3 GNA11 CDA PLAAT3
SLIT2 C4BPB SERPINB8 HSPA1A AMDHD2 SIRT3 CRISP3 SFRP4 GPC3 AGAP1 CBX6 WASL ANKRD12 CUX1 APOB PLOD2 CXCL8 FTH1 CRISPLD2 LAMB1 TNNC1 TNNT1 ATP9A PTP4A3 ASS1
LAPTM4B BMP4 COMP C3 CGA CRIP1 GATA6 PDPK1 EIF4G1 EXT1 DNMBP TYMP PAX6 DDX6 LGALS8 CTSL TNFRSF25 NADK NCOA3 CSNK1E BIN1 KLHL41 CILP FRS2 LIMA1
RBM47 NUDT9 LCN2 DSP SKIC2 MXRA5 BMP2 WSB1 PHACTR2 CDV3 CCNE1 POLR2D NAV3 CFB FAM120A LGR4 LRIG1 MGAT4B REC8 LRPPRC PKP2 TTN CALCA RERE CD55
COL16A1 NUAK1 NFATC1 FGF9 KRT18 SGK1 EIF5B SERPINH1 L1CAM CNPY3 MAN2A1 ALDH1A3 ANXA4 TPM1 PHYH DDAH1 SIDT2 AKAP9 TCERG1 FAM110B ZNF91 ZCCHC14 TNFSF4 SPATA20 EGR1
GPX3 LRRC17 PNN AKR1C2 SH3BP4 MAPKBP1 MICAL2 STC2 TRIO AHSG ZFPM2 CTSV MET SLC12A8 CREB1 EIF4G3 DHRS2 NFIC CLSTN2 CCL20 NR4A2 SLC36A1 VTCN1 PIEZO2 CCNL2
SPATS2L MYL2 PDE4DIP CTSA PPP1R1A PSD4 MYH10 IMPA2 ERBB3 RCAN2 ABAT UCP2 TMEM259 MYOF ASRGL1 GOLM1 GPR88 TES ASPH REEP1 TNNC2 ZNF281 MNT TNNI2 ALDH1A1
C14orf132 PAXIP1 SENP6 TDO2 MOAP1 KMT5B CLGN PAFAH1B1 SH3TC1 GSTM3 CCDC93 SHTN1 NXN OBSL1 RAB40B S100A4 PYGL MCM2 AGPAT2 PNMA1 CPB1 NRCAM IQGAP2 APOA1 INPPL1
FIP1L1 COL5A1 KDM6B KLF6 MARCHF6 KLF9 MYL1 CRYAB AAMDC MB ATP2A2 IFITM3 NVL GRK2 NECTIN3 POSTN LRRFIP1 ALB APOD FST SMARCD3 HSPA5 PARP12 PTGIS PPFIA1
INHBA CHD7 HOXB6 THBS4 INPP5A AP5Z1 LYPD1 MYBPC2 EPS8L2 SEC16A TGFB3 INPP4B ABHD3 NSMF TRRAP RXRA ZMIZ1 AKAP17A ELN MARK2 ADGRA3 PMM2 GNAS TMCC1 APOA2
